Silenced gene: GPN1
Species: Homo sapiens
Database: CM4AI KOLF21J CRISPRi Gene Perturbation Atlas, Harmonizome

Up-regulated genes (230):
ACCSL, ACP7, ACSBG2, ADAM11, ADGRA2, ADRA1B, ADRA2C, AGT, APBB1IP, APOBEC3C, ARMCX6, ASIC1, ATG4A, B3GNT3, B9D2, BATF2, BMP3, C11orf91, C1orf116, CACNG3, CALHM6, CAMTA2, CARD14, CATSPERD, CBARP,
CBLC, CCDC185, CCDC39, CCDC74B, CCDC9B, CCNI2, CCR4, CD22, CD53, CFAP46, CHRND, CHTF8, CIMIP3, CLDN34, CLIP4, CMPK2, CNGA4, COMMD3, COPZ2, COX6A2, CRYBA1, CX3CL1, CYP4F12, DCLK3, DDN,
DDX47, DEFB109B, DEPP1, DES, DHRS9, DIRAS3, DNAAF8, EDAR, EEF2K, ELFN2, EMCN, ERVW-1, EZHIP, F7, FAM221B, FBLN7, FCF1, FGF23, FNDC1, FOSL2, FRS3, FZD9, GABRD, GABRR3, GALNT13,
GBA3, GBX2, GDNF, GFI1B, GLIPR1L2, GOLGA8H, GOLGA8K, GRK7, H2BK1, HAUS5, HBA1, HES2, HSPA1L, HTR6, ID2, IER5L, IFI35, IGSF10, IL37, INSYN2B, IRX4, IRX5, KCNB1, KCNRG, KCNV1,
KIF12, KIF4B, KRABD1, LAMP3, LATS1, LEMD2, LOC114841035, LOX, LRRC36, LY6S, LYZL4, MAB21L1, MAPK11, MCOLN3, MEF2A, METTL15, MICOS10-NBL1, MIEF2, MMD2, MRPS18C, MYL4, MZB1, NAGA, NBPF10, NFE2,
NHLRC1, NKPD1, NMBR, NMRAL1, NOG, NOXO1, NPIPA6, NPPA, NPSR1, NRGN, NT5C3B, NXPH3, OAS3, ODAD4, OVOL1, OVOL3, P2RY6, PADI2, PADI4, PAPOLA, PCDH19, PCYOX1L, PDCL2, PDLIM7, PHLDA1,
PLPP4, PLXNA1, POF1B, POGLUT3, POLE, POTEI, PPP1R36, PPP1R42, PRDM16, PRELP, PRKCD, PRODH2, PROKR1, PRR30, PTPRC, RBM24, REM2, RNF183, ROBO4, RORA, RPA4, RPS6KA1, RSPH4A, S100A5, S100G,
SACK1A, SAMM50, SERTM1, SLC22A8, SLC2A9, SLC46A3, SLCO1B1, SMU1, SOX21, SPINK9, SPINT4, SPMAP2L, SPMIP10, SS18L2, ST6GALNAC2, STYXL2, TAOK3, TAS2R5, TBC1D28, TBC1D3L, TCAP, TEKT5, THOC1, TMEM121, TMEM225B,
TMEM245, TNFRSF13B, TOR2A, TOX, TRADD, TRPV6, TUBA4B, TUBD1, UFSP1, UPF2, UPP1, VPREB3, VSX2, VTN, VWA1, WNT11, WSCD2, XAF1, YPEL4, ZACN, ZC2HC1B, ZDHHC11B, ZNF324, ZNF350, ZNF385D,
ZNF436, ZNF469, ZNF587B, ZNF705A, ZNF98
